Organism: Homo sapiens
Source: Enrichr library L1000 Kinase and GPCR Perturbations
Set type: genes differentially expressed after knockdown, knockout, mutation or overexpression of the named gene
Resource: https://clue.io/

Up-regulated or higher (300):
AADAC, ABHD6, ACE2, ADAMTSL2, ADGRG3, ADRA1A, ADRA2C, ADTRP, AIRIM, AKAP8L, ALDH1B1, ANGPTL8, ANKRD11, ANKS1B, AOC2, APAF1, APOBEC3F, ARHGAP17, ARHGAP22, ARL5A, ARRB2, ASF1B, ASMT, ATG13, ATP6V1F,
AVPR2, BBOF1, BCL2, BCL2A1, BCL2L1, BTBD7, BTF3, BTRC, CALCOCO2, CAMSAP1, CBX4, CCDC28B, CCNK, CCT2, CDH12, CDX4, CEBPA, CEBPE, CEP135, CES1P1, CFAP70, CHRNA10, CLP1, CLUH, CMKLR2,
CNN1, CNOT4, COQ8A, CRYBA4, CSF2, CSNK1D, CSNK2A1, CTNS, CXXC1, DEFA6, DENND3, DGCR6L, DGKQ, DHX58, DOP1B, DPF3, DPY19L1P1, DSTNP2, DTX2, DYM, EFHD2, EIF2AK2, ELAC2, ELAVL3, ENTPD7,
EPS15L1, EPX, ESPN, ETS1, EXTL3, EYA3, F2RL3, FAM120C, FAM182A, FAM66D, FBXO11, FCAR, FES, FHL3, FKBP6, FLJ11292, FLJ11710, FOXP3, FSTL4, GBX1, GDF5, GFOD1, GIMAP4, GM2A, GOLGA6A,
GRAMD1B, GRIN2C, GSTM5, GTPBP1, GUK1, H6PD, HARS2, HBD, HBP1, HERC5, HEXA-AS1, HNRNPDL, HNRNPR, HOXA3, HOXA4, HOXA5, HS3ST1, HUNK, IFIT2, IFITM3, IFNA17, IFNA6, IL12B, IL21, IL26,
IL9, IQSEC3, IRAK4, IRF9, KCNMB2, KIF3A, KITLG, KLHL1, KRTAP4-7, KSR1, LAMA1, LAMA2, LCP2, LMX1B, LOC100130331, LOC100294145, LOC100507009, LPCAT3, LRRC8D, MAGEB3, MATN3, MBD5, MCFD2, MED12, MEFV,
MICAL2, MICOS10P1, MIR600HG, MMD, MMP25, MNDA, MNT, MOCOS, MR1, MUC1, MUM1, MYBPC3, MYH11, MYT1, NACA, NDOR1, NEU2, NFKB2, NFKBIE, NPY4R, NR2F6, NUBPL, NUP188, OASL, OBI1,
OCLM, ODAD2, OLFML2B, OR1F2P, P2RX3, PA2G4, PARD6B, PAX4, PAXBP1, PDCD1, PDPR, PFKL, PGLYRP1, PHEX, PIK3C3, PLPP1, PMS2P2, POLR2J4, PPIAL4A, PPP1R10, PRO2012, PSG7, PSMD8, PSMD9, PTPN21,
PYGB, PYY, RAB31, RABEP1, RABGGTA, RAP1GAP, RAPGEF1, RBFOX2, REPS1, RESF1, RFC1, RFXAP, RHBDL1, RIMS2, RNF17, RNLS, RPIA, RPL27, RUNDC3A, RUNX1, SAG, SCNM1, SERTAD3, SETDB1, SHARPIN,
SHFL, SIDT1, SIGLEC5, SIRPG, SLC22A7, SLC24A1, SLC37A4, SLC4A5, SLC6A7, SLC9A1, SLC9A5, SLFN12, SMUG1, SNAI1, SNTB2, SP100, SP110, SPACA1, SPAG11A, SPATA31C2, SPIDR, SPTLC3, SRSF5, SS18, SUPT5H,
SYDE1, SYT12, TAF1, TAS2R14, TECPR2, TF, TINAGL1, TLX1, TMCC2, TMEM151B, TMEM186, TMSB10, TMSB4Y, TNFRSF10D, TNXB, TOE1, TPGS2, TRAK1, TRAPPC6A, TRBV10-2, TRIM14, TRIM25, TRIM52, TRMT5, TRPV4,
TTC31, TTC38, UBE2D3, URB2, UTP6, VCPIP1, WAC, WFDC8, WHRN, WRAP73, WRNIP1, XRCC3, YIPF3, ZBTB22, ZER1, ZFP36L2, ZIC4, ZNF224, ZNF512B, ZNF551, ZNF574, ZNF768, ZNF79, ZNF804A, ZZEF1

Down-regulated or lower (300):
AAGAB, ABI1, ACOXL, ACTG1, ADAMTS3, ADRA1B, ALS2CL, AMOT, ANKRD13C-DT, APOC4, APPBP2, AQP6, AREG, ARG2, ARGLU1, ARHGEF10L, ARMCX6, ATP2B3, ATP2C1, ATXN3L, BAP1, BBS7, BLVRA, BMP6, BTF3P11,
BUB1B, C1orf216, C1orf35, C22orf31, C2CD2, CA3, CACNA1C, CADPS, CAMK1G, CAMKMT, CARD9, CCDC134, CCDC70, CCNJL, CCT8L2, CD300C, CD44, CD93, CDC25C, CDC27, CDH20, CELA2B, CEPT1, CLN5, CLTC,
COQ3, COX4I1, CPA4, CPN1, CSNK2A2, CSPG4, CSTF2, CSTPP1, DCP2, DDAH2, DDX47, DELEC1, DNAH6, DOCK1, DOT1L, DRC11, DRD3, DRD4, DYNLT1, E2F8, EAF2, EGF, EIF4E2, EMC1, ERG28,
ETV2, FAM8A1, FANCI, FARS2, FBXO3, FGF3, FGF6, FLG, FLJ22184, FOXB1, FOXD3, GABBR2, GABRG3, GAN, GCM1, GH2, GINS3, GIPR, GLRA1, GNAT1, GNB5, GOLGA8G, GPR25, GRIK1, GRM7,
GSC2, GSTM2, GTPBP4, GUCY2F, H2AC16, H2BC13, HABP2, HCN4, HIPK3, HLCS, HNF1A, HOXD12, IDI1, IGKV3-20, IGSF3, IGSF9B, IL17RA, INSL6, IRGC, ITGA9, ITGB1, JOSD1, KBTBD11, KCNJ1, KCNK13,
KIAA1549L, KLHL22, KPNA5, KRT83, KRT84, KXD1, LALBA, LAMB4, LBX1, LIMD1, LIN7B, LINC03124, LMO1, LRCH3, LRRC8E, LY9, MAFB, MANEA, MAP3K3, MAP7D3, MAPKAP1, MAPKAPK5-AS1, MC3R, MEA1, MGST3,
MLEC, MLLT1, MNS1, MOGS, MRPL17, MRPL4, MYO5A, MYO7B, NCKIPSD, NDST1, NDUFB7, NECAB3, NEK1, NKX2-5, NOX3, NPHS1, NPPB, NRAP, NRDE2, NRG2, NSL1, NUBP2, NUFIP1, OPN1SW, OR3A2,
OR6A2, OTUB2, PACS1, PAPOLB, PARD3, PCBP3, PDAP1, PDGFB, PDHX, PDK3, PGGT1B, PGK2, PGM1, PHLDA2, PIDD1, PIN1, PLCH1, PLOD3, POU2F3, PPIA, PPP1R7, PRCP, PRKAA1, PRKN, PRODH2,
PRORP, PRPS1, PRRC1, PTPN9, PTS, PTTG2, QRICH1, RAB3B, RAD51D, RAP2A, RAP2B, RBM42, RBMS2, RBMY2FP, RFNG, RFX7, RIPOR2, RNF7, RNH1, RORA, RPL24, RPL32, RPL41, RPL7A, RPLP0,
RPS15, RPS18, RPS2, RPS20, RPS23, RPS27, RPS3A, RPS6, RPS6KA4, RRAGB, RRH, RSPH14, S100A7, SCAP, SEC14L4, SEMA6A, SLC30A4, SLC35B1, SLC35D1, SLC35F2, SLC67A2, SLC9A3, SLIT3, SMAP1, SNPH,
SNU13, SSR2, ST20, STAMBPL1, STX12, TADA3, TAS2R9, TCFL5, TCL6, TCP1, TERT, TEX41, THAP11, TLCD3A, TM9SF2, TMCO1, TMED7, TMEM144, TMLHE, TMPRSS2, TRDN, TREH, TRPM3, TSC22D2, TSSK1B,
TTC23, UBE4A, UCN, UIMC1, UQCR10, VCPKMT, VIP, WDR73, WNT6, XYLB, YIF1B, ZBTB3, ZCWPW1, ZFHX4, ZFP36L1, ZFY, ZNF225, ZNF250, ZNF34, ZNF41, ZNF460, ZNF764, ZNF783, ZNHIT1, ZW10

Set: GPR34 knockdown 96h HA1E
